Set: LMO2
Species: Homo sapiens
Database: Harmonizome dataset CM4AI KOLF21J CRISPRi Gene Perturbation Atlas
Description: LIM domain only 2 (rhombotin-like 1). LMO2 encodes a cysteine-rich, two LIM-domain protein that is required for yolk sac erythropoiesis. The LMO2 protein has a central and crucial role in hematopoietic development and is highly conserved. The LMO2 transcription start site is located approximately 25 kb downstream from the 11p13 T-cell translocation cluster (11p13 ttc), where a number T-cell acute lymphoblastic leukemia-specific translocations occur. Alternative splicing results in multiple transcript variants encoding different isoforms.[provided by RefSeq, Nov 2008] (NCBI Entrez Gene Database, 4005)
Set type: gene perturbation
Association: gene-gene perturbation associations by differential expression of gene A following perturbation of gene B
Measurement: gene expression by RNA-seq

Increased expression (226):
COL19A1, FAM180A, EPAS1, IGFL2, SPINK4, TEX13B, TM4SF1, TNFSF15, OLFM4, GRIA2, FGD2, SLC5A1, EQTN, NTRK2, NTRK1, LOX, NDRG1, SBK3, HRH4, AGTR1, ALB, CLEC12A, GPR26, GIMAP4, SPINT3,
TMC2, OR4D9, GYS2, EVPL, NR4A3, BTBD16, HIGD1C, RBP4, PSD2, GALR3, TSHZ1, PTGS2, TGFB3, RFPL2, F7, KCNIP3, KCNE2, NUDT18, DLL4, LRRIQ4, HES7, R3HDML, CSNK2A2IP, PLG, ACER1,
FMO2, TAF9B, TREX2, TMEM196, LY6K, MAGIX, ZNF705D, TMOD4, IRAG2, H1-6, SPMIP11, SMIM45, EZHIP, H2BW1, SPATA46, CBLIF, TBXT, EOLA1, SMIM38, OR2F2, TAF1L, FAM107A, PCDHB11, ARL5C, GGT6,
FOXD1, ACTL10, OR2A25, PLCXD3, KLF17, PRB1, CFAP99, CD48, CBLN3, GDF6, CAPN8, C9, RUNX3, OVOL3, IL5, CACNA1S, NPIPB9, PTP4A1, TAS2R3, CALML6, EFCAB9, BTNL3, ARR3, KRT222, GLOD5,
CYP2A6, CDHR5, KCNF1, HUS1B, GP2, PLAT, PRSS55, APOC2, KPNA7, CIDEA, LRRC46, KCNK4, KRTAP19-5, NIM1K, CT55, GABRR2, POU2AF1, C2CD4D, PRAC1, CSF1R, LGALS14, IGIP, REG1A, GPRC6A, GAS2L2,
GBX1, BTG4, TMPPE, BCL2L15, BCO1, RRH, CLEC18C, TBX10, LRRC19, PRR35, TH, SPHKAP, NOBOX, DNAJB13, CAPSL, CYP4Z1, IL33, IL37, KCNJ16, GPRC5A, FGF10, CIB4, ANXA8, TRPM8, GALNT15,
MSANTD1, SLC51B, TGM5, TGM1, CHRM4, HTR4, OR14A2, DEFB134, PRR15L, GCSAML, TMPRSS5, MROH6, ETNPPL, RPS25, CHAC1, RIBC1, SLC6A15, RPL36, UBE2J1, SALL2, MICOS10, HLA-A, ATP6V0B, TXLNB, MLLT11,
TTC29, PODNL1, FAM13C, KLHDC8A, CLPSL1, CSRP2, KRT18, SLC44A1, COL9A1, TACR2, SH3BGRL2, HDHD5, SLC35B2, CDC40, CACNA1B, RPL4, NEK10, AP1B1, TCEANC2, CAP1, UBC, TBKBP1, ANKFY1, PSMB5, CNTROB,
RMDN2, UQCR10, MSI1, ATP2A1, UAP1L1, ZNF577, ART3, GALNT18, ZNF594, KIF27, RPLP2, CCZ1B, NEFH, EIF5A, EFCAB7, ZNF224, C1orf122, ARFIP2, SAMD8, PRMT1, MFSD1, EDEM1, CDC14A, USP54, PPT2,
CAVIN3

Decreased expression (127):
TMEM238L MCHR1 B3GALT2 LCN10 GCC1 CENPN SPOCK2 KIF12 C2CD2L TCN1 HEPACAM RNF222 POTEI CD300A DUSP10 CYP2E1 DUSP29 RTL5 FGFBP1 CCR3 C1QTNF2 SPAG17 FER1L6 FOLR1 PLEKHG7
PARP3 USP26 ALOX15 PAG1 UPK1A KRTAP5-11 CERKL LYG1 IL21R ADAM8 PACRG KISS1 AKR7A3 SHANK1 BCL7A C19orf84 RAB37 WRN ABHD17B DPYSL3 CORIN MOB3B CPS1 ROBO2 IL23A
SENP2 E2F5 BORCS7 H2AZ2 RETREG2 CNOT6L MELK ZBED5 SLIT2 L3MBTL4 WDR46 NFASC SMAD1 IQANK1 SIK3 SRGAP3 H4C11 PPP1R36 DNAJB7 LRRC36 HCN2 TES EHMT1 SMC3 SERTAD2
COL12A1 TMCC3 DOP1B GNS PHETA1 ASPH PAN3 OR2H2 PATL2 AP5S1 ENTPD2 KAZN SPATA16 CAPN3 DLG2 FAM193B GID8 SRGAP1 LHFPL6 SLC75A1 FAABTP MYH9 GOLGA1 PARD6A SRSF1
SHISA4 NDUFB5 SWT1 ACTA2 TRIM65 ADARB1 EPB41 ATP2A3 GADD45B SLC61A1 RAB6A IMMP2L LRP2BP PCNX4 CCDC110 COLGALT2 TPP2 SLC35A5 KCNAB1 NDUFAF1 KCTD10 SPICE1 ANKRD28 MED27 SYNGAP1
SGSM3 SLC7A6OS
